# CPC006 HA1E 6H-pj 34 hydrochloride-10.0

Organism: Homo sapiens
Source: Enrichr library LINCS L1000 Chem Pert
Set type: genes differentially expressed after treatment with a drug or compound
Resource: https://clue.io/

Up-regulated or higher (16):
- ADAMTS13 (ADAM metallopeptidase with thrombospondin type 1 motif 13)
- BNIP3 (BCL2 interacting protein 3)
- DKFZP434A062 (uncharacterized LOC26102)
- DTNB (dystrobrevin beta)
- EPHX2 (epoxide hydrolase 2)
- ESR1 (estrogen receptor 1)
- GINS2 (GINS complex subunit 2)
- IGHM (immunoglobulin heavy constant mu)
- ITCH (itchy E3 ubiquitin protein ligase)
- KCNMA1 (potassium calcium-activated channel subfamily M alpha 1)
- NUS1P3 (NUS1 pseudogene 3)
- PDE6G (phosphodiesterase 6G)
- PDGFA (platelet derived growth factor subunit A)
- RECK (reversion inducing cysteine rich protein with kazal motifs)
- SLC25A4 (solute carrier family 25 member 4)
- ZNF329 (zinc finger protein 329)

Down-regulated or lower (27):
ALOX5AP, ARHGAP35, ARRB2, ASMT, ATP5MJ, BCR, BLZF1, C11orf71, CCDC59, CCNC, CDH4, CDKN2D, CEBPD, CFLAR, DDR1, ETV5, GAA, L1CAM, L1TD1, LHFPL6, LRRC15, NFKBIE, PRCP, PSMD9, PTPN1,
SMNDC1, ZNF862
